CPC007 HA1E 6H-ncgc00188537-01-10.0
Homo sapiens, Enrichr library LINCS L1000 Chem Pert

Set type: genes differentially expressed after treatment with a drug or compound
Resource: https://clue.io/

Up-regulated or higher (39):
- ADD3 (adducin 3)
- ADH5 (alcohol dehydrogenase 5 (class III), chi polypeptide)
- AFF1 (ALF transcription elongation factor 1)
- ALDH3A2 (aldehyde dehydrogenase 3 family member A2)
- AMZ2 (archaelysin family metallopeptidase 2)
- ANK1 (ankyrin 1)
- ASAH1 (N-acylsphingosine amidohydrolase 1)
- ATAD2 (ATPase family AAA domain containing 2)
- ATP2A3 (ATPase sarcoplasmic/endoplasmic reticulum Ca2+ transporting 3)
- BPESC1 (blepharophimosis, epicanthus inversus and ptosis candidate 1)
- C5 (complement C5)
- C6orf62 (chromosome 6 open reading frame 62)
- CD6 (CD6 molecule)
- CDC42 (cell division cycle 42)
- CPS1 (carbamoyl-phosphate synthase 1)
- CPS1-IT1 (CPS1 intronic transcript 1)
- CRKL (CRK like proto-oncogene, adaptor protein)
- CRY2 (cryptochrome circadian regulator 2)
- DERA (deoxyribose-phosphate aldolase)
- DNAAF2 (dynein axonemal assembly factor 2)
- EDEM2 (ER degradation enhancing alpha-mannosidase like protein 2)
- EDNRB (endothelin receptor type B)
- FZD1 (frizzled class receptor 1)
- HSP90B1 (heat shock protein 90 beta family member 1)
- IGFBP1 (insulin like growth factor binding protein 1)
- IL17RC (interleukin 17 receptor C)
- NOX4 (NADPH oxidase 4)
- NTRK2 (neurotrophic receptor tyrosine kinase 2)
- NUSAP1 (nucleolar and spindle associated protein 1)
- PGRMC1 (progesterone receptor membrane component 1)
- PHGDH (phosphoglycerate dehydrogenase)
- PMAIP1 (phorbol-12-myristate-13-acetate-induced protein 1)
- PTK2B (protein tyrosine kinase 2 beta)
- SEC61A2 (SEC61 translocon subunit alpha 2)
- SNTB2 (syntrophin beta 2)
- SYNGR3 (synaptogyrin 3)
- TAOK2 (TAO kinase 2)
- UBE2C (ubiquitin conjugating enzyme E2 C)
- ZNF586 (zinc finger protein 586)

Down-regulated or lower (29):
- CDC14B (cell division cycle 14B)
- WASF3 (WASP family member 3)
- MPP3 (MAGUK p55 scaffold protein 3)
- NUS1P3 (NUS1 pseudogene 3)
- DNMT1 (DNA methyltransferase 1)
- MAPKAPK2 (MAPK activated protein kinase 2)
- GRIN1 (glutamate ionotropic receptor NMDA type subunit 1)
- CAMLG (calcium modulating ligand)
- TP53BP1 (tumor protein p53 binding protein 1)
- CMPK1 (cytidine/uridine monophosphate kinase 1)
- SOX11 (SRY-box transcription factor 11)
- SFRP1 (secreted frizzled related protein 1)
- CTSL (cathepsin L)
- CHML (CHM like Rab escort protein)
- LAGE3 (L antigen family member 3)
- CPOX (coproporphyrinogen oxidase)
- COPE (coat protein complex I subunit epsilon)
- C2CD2 (C2 calcium dependent domain containing 2)
- IFT81 (intraflagellar transport 81)
- NRXN2 (neurexin 2)
- OLFML2B (olfactomedin like 2B)
- CPNE3 (copine 3)
- CCNC (cyclin C)
- DDX3X (DEAD-box helicase 3 X-linked)
- RECK (reversion inducing cysteine rich protein with kazal motifs)
- CRCT1 (cysteine rich C-terminal 1)
- ASS1 (argininosuccinate synthase 1)
- NMT1 (N-myristoyltransferase 1)
- CDK1 (cyclin dependent kinase 1)
